# Genes Down-Regulated In WT Mice Treated With AAV9-Eif2a-Nme1-EF2a-GFP Vs Control GSE141856

Organism: Mus musculus
Source: Enrichr library HDSigDB Mouse 2021
Set type: gene signatures collected for Huntington's disease research
Resource: https://www.hdinhd.org/

Genes (37):
- Hdgfl3 (HDGF like 3)
- Rbm33 (RNA binding motif protein 33)
- Hpca (hippocalcin)
- Cyld (CYLD lysine 63 deubiquitinase)
- Tsnax (translin-associated factor X)
- Ddx50 (DExD box helicase 50)
- Serbp1 (serpine1 mRNA binding protein 1)
- Apoe (apolipoprotein E)
- Tmsb4x (thymosin, beta 4, X chromosome)
- Rab6b (RAB6B, member RAS oncogene family)
- Ppp1r1b (protein phosphatase 1, regulatory inhibitor subunit 1B)
- Chordc1 (cysteine and histidine rich domain containing 1)
- Synj2bp (synaptojanin 2 binding protein)
- Ankrd33b (ankyrin repeat domain 33B)
- Clk4 (CDC like kinase 4)
- Man1a2 (mannosidase, alpha, class 1A, member 2)
- Aplp1 (amyloid beta precursor like protein 1)
- Cntn5 (contactin 5)
- Srsf2 (serine and arginine-rich splicing factor 2)
- Clasp1 (CLIP associating protein 1)
- Ndrg4 (N-myc downstream regulated gene 4)
- Bcl2 (B cell leukemia/lymphoma 2)
- Celf3 (CUGBP, Elav-like family member 3)
- Itm2c (integral membrane protein 2C)
- Polb (polymerase (DNA directed), beta)
- Nbea (neurobeachin)
- Tspan7 (tetraspanin 7)
- Ptpn5 (protein tyrosine phosphatase, non-receptor type 5)
- Cisd2 (CDGSH iron sulfur domain 2)
- Sec61a2 (SEC61 translocon subunit alpha 2)
- Serpine2 (serine (or cysteine) peptidase inhibitor, clade E, member 2)
- Ccnt2 (cyclin T2)
- Cnr1 (cannabinoid receptor 1)
- Cox8a (cytochrome c oxidase subunit 8A)
- Chd8 (chromodomain helicase DNA binding protein 8)
- Caprin1 (cell cycle associated protein 1)
- Gas5 (growth arrest specific 5)

Study: GSE141856
